Organism: Homo sapiens
Source: Harmonizome dataset NIBR DRUG-seq U2OS MoA Box Gene Expression Profiles
Set type: drug perturbation
Association: gene-drug perturbation associations by differential expression of gene following drug perturbation
Measurement: gene expression by RNA-seq

Increased expression (681):
VIM, MT2A, RPL19, NNMT, RPL13A, ITM2C, RPS9, RPL10A, MT1E, RPL3, CTSB, EEF1D, RPL28, RPS19, ZNF581, RPS11, GRN, RPL37, C19orf33, RPL18, RPL15, IL18, RPS18, TIMP1, SQSTM1,
EIF1, MRPL13, RPL36, RPS5, SERPINE1, CD63, RPL12, FAU, NPC2, RACK1, RPL7A, RPL4, RPL18A, RPS10, NOP53, PFDN5, IMPDH2, RSL24D1, RPL38, RPL11, UBC, RPS2, RPS4X, UBA52, SELENOM,
RPLP1, DDTL, RPS27, RPL29, NBEAL1, COMTD1, GPX4, CATSPER1, RPS16, GABARAP, RPLP2, UBALD2, RPL8, RPL5, RPL27A, RPS15, S100A6, EIF3K, BEX2, RPL23, SFTPA2, RPS3, RPL14, VAT1, BLVRB,
HDAC5, RPS8, TRIP6, ITGB5, ATP5MC2, RPL41, UBXN1, HEXA, ETHE1, MDK, NME1-NME2, DEFB103B, VGF, C12orf57, UXT, RPL26, EEF1A1, GSTO1, KRT18, TAGLN, RPSA, CD44, RPL35, RPP25L, SMIM29,
SAT2, TXNIP, ABHD14B, PMEPA1, SPSB3, HLA-E, SLC25A6, TPT1, SERF2, EIF3L, MZT2B, EIF3D, TMEM258, RPL35A, SSR4, RPS3A, URGCP-MRPS24, BLOC1S1, MGST3, KRT17, SURF1, GRHPR, RPL31, RPL32, MAGED2,
RPLP0, GRINA, IGFBP7, RRAS, CSNK2B, RPS24, SPNS1, DMKN, RPL22, ACRBP, RPL34, RPS25, AIG1, RPS7, POLR1D, KISS1, TOM1, RPS26, RPL27, ERGIC3, RPL36AL, DNPH1, SLC25A3, MPG, GAS6,
NOB1, TIMP2, HS1BP3, RPS28, SNRPD2, RPL9, DCDC2C, EIF3H, NME2, INHBA, RNF181, ABHD14A-ACY1, CAV1, GLRX, SLC25A37, OPTN, COX4I1, TMEM256, EXOSC5, ATRAID, MYL12B, APEX1, C8orf82, MZT2A, LETMD1,
RBMS2, NPM1, CLTA, C11orf68, MCRIP1, RPS6, NACA, RPS21, NENF, POLD4, FUOM, TRAPPC6A, NLE1, RPS13, COX6B1, PRDX5, FTL, TPM2, SCAND1, TMSB10, SSR3, ITGA3, TP53I3, ABTB1, ALKBH7,
CTSD, PQBP1, ZNF90, LGALS1, YPEL3, CCN2, SLC41A3, TXNRD2, NACA2, MT1H, UROD, PCSK1N, SMDT1, DPP7, NPDC1, MAFF, UBXN6, WDR45, ETV4, EIF3F, PPP1R15A, NUDT21, RPL7, AMIGO2, AKR1A1,
CTSA, OCIAD2, COL4A2, HCFC1R1, RPL30, PPP3CA, CUTA, RPL6, SIRT2, CRTAP, IFI27L2, CCDC142, TMEM101, GALE, POLL, PPP1R13L, SELENOH, TGFB1I1, HNRNPA1, FCGRT, PCBP2, NDUFB11, CLEC11A, DLGAP4, ACTG1,
DDOST, COX5B, TSTD1, SMAGP, CST3, LGALS3, NDUFAF3, RPP21, HSP90AB1, CSKMT, EIF3C, MRNIP, RPL36A-HNRNPH2, CHMP2A, TNFRSF12A, EGFL7, YBX3, ID1, EIF4B, IL32, MPST, MRC2, CYTH2, RFNG, PABPC1,
VWCE, FAT3, MYC, PLEC, HMGA1, PXDN, NDUFB4, ECI1, PSMB4, ZNF593, RNASEK, RPS12, EEF1B2, MT1X, MIMS2, ZNRD2, PSMD4, HLA-A, NDRG1, TMBIM6, BIRC7, IGBP1, RHOF, OST4, RPS27A,
ATP6V1F, DDIT3, REX1BD, VPS28, DMAC1, PPP1R35, HSD17B14, COX5A, GADD45B, COX6A1, LRRC75A, RELB, AMDHD2, MFGE8, LY6E, WBP2, CLPTM1L, AVPI1, TRPT1, COX7A2L, PRR9, PTPN18, TRAPPC2L, RGL2, RPL17-C18orf32,
CSTB, PHB2, NT5C, LRP10, POLR2I, ATP5ME, GSTZ1, EVA1A, DALRD3, CIRBP, YPEL1, VSTM1, CASP4, CDKN1C, RBCK1, FTH1, EIF2S3, SNX8, WDR13, ACD, MICOS13, RPS14, KIFC3, MRPS21, PCED1A,
MYL2, C5orf46, DUSP12, CTSF, DYSF, EIF3G, PSME1, GPR176, WDR74, A1BG, EIF3M, CCNI, INO80B, NFKBIL1, MTURN, PMPCB, CEBPB, SPATA20, CYS1, ARRDC1, SAA2, C6orf58, WBP1, ERP29, MAF,
IER2, TSEN34, SHC1, LAMA1, SLC27A1, NOA1, TCEA2, PLCD3, WIPI2, LIMD2, TPGS1, BBC3, UAP1L1, SH2D5, RPL23A, CITED2, LRRC41, CLIC1, TMEM141, GABARAPL1, NME3, SLC25A5, RETREG2, RNF5, VMP1,
ORAI3, MXD4, ESM1, PSG4, MAP3K7CL, CHURC1-FNTB, NKAIN4, PSMB7, TSPAN4, MTMR14, GREB1, LBX2, VEGFB, COQ8A, SNAP29, REEP5, EMD, MYL12A, RPL37A, POLR2G, FN1, OXA1L, TMEM45A, HAGHL, SYTL3,
PLK3, RFX3, PSMB8, PPP1R18, ATF4, C6orf15, SPCS1, CREG1, TRMT112, RNASE1, PEX16, RNF114, GNPTG, GMFG, HLA-C, DHPS, ZFP36L1, CHMP1B, WDTC1, IER3, CHCHD5, ARHGEF28, GDF15, AP5Z1, RFTN1,
DNAL4, MRPL10, FBXO32, UBB, ISG20, PAGE2B, GATAD1, RPS17, MED29, IFI30, BAG6, SCG5, PXDC1, OTUD5, EFEMP2, GSTK1, PRKCZ, RAB32, WASHC2A, JOSD2, NEDD9, MDP1, NAXE, SUGT1, ACTR1B,
CLCN7, ARHGAP4, RASGRF1, SSH3, THG1L, ACAP1, FBXO17, HBP1, AEBP1, IFFO1, HLA-B, PDCD2, NBR1, RBMX, ATP6AP1, FAM174C, MFSD2B, HTR1D, ACOT4, CD22, PGLS, TP53I13, YIF1B, PEX39, NDUFV3,
AURKAIP1, TMEM219, ALG3, GSTO2, SMIM40, ARL14, DPM3, ANKRD1, GOLT1A, CEBPD, MRPL21, EXT1, OSER1, SLC29A1, BTN3A3, LMF1, ZNF277, FLII, HEBP2, CREB3L4, PCLO, BCL2L1, CTIF, LTAP1, PIK3IP1,
EIF3E, RAB11FIP5, APH1A, PBXIP1, RXRB, POLR3D, CCL3, CTDSP1, TUBA3E, ETNK2, CEP135, SLC2A3, ERCC1, GIGYF1, PHC2, A2M, SPATA12, NSMCE1, ARHGEF1, ZFHX3, SHC2, FAAP20, LTBR, ZNF554, PHYKPL,
DELE1, KLHL24, ATP6V0E1, RASA4B, PODXL, GPAA1, ZNF524, UBE2D3, KDM8, LRCH2, CUEDC2, GSTP1, CUL7, NDUFB9, HPS1, METTL27, FAM177A1, TXNL1, MC5R, ZNF32, ATF6B, SYCE1L, WASF2, CORO1B, CD55,
CD163L1, BOK, HSD17B8, NATD1, ZDHHC24, BEST4, NAT9, TMEM59, EIF2D, MXI1, PET100, BPHL, RPS29, GDAP1L1, SSR2, IFITM2, PTPRN, CCDC106, AHNAK2, TGM2, PEX10, USP51, SNAPC2, ADPRM, PRPF40B,
PCID2, PTPRN2, SERPING1, MAF1, PAGE2, FRMD6, C11orf71, CSAG3, TLCD5, RMND1, FES, GPNMB, STAT5A, SUPT4H1, TMBIM1, HRNR, PLEKHF2, RGS10, IFITM3, ERC2, SPTBN1, TOMM20, UBE2Z, BOLA1, CHGA,
POLR3GL, ZNF540, AGO4, ZNF669, TNFRSF14, ABCA3, C19orf81, IRF2BP2, YIPF3, RPS20, SSBP1, ADSL, PTTG1IP, SMIM1, CMTM3, PTPRF, CLN6, TMEM176B, TIMM9, CREBRF, PLXDC1, SOD2, CORO7-PAM16, MAFK, HDDC3,
CBX7, SRI, HNRNPF, C1orf50, PABPC4, LEPROT, CAV2, CD59, MLST8, FLNA, CCNB1IP1, BEX4, ODAPH, DGAT1, PSMG2, LMBRD2, KCNQ4, NOSIP, MYOM1, CDT1, TMEM220, ARSA, MSRB2, SGF29, DOCK6,
EMP1, TMEM14C, OBSL1, BTBD17, FAM86B2, MNT

Decreased expression (1039):
CENPM, TPI1, BIRC5, DDIT4, SCD, REXO2, DHRS2, PDLIM1, TFDP1, EDN2, MYBL2, PRDX1, HNRNPAB, GPC1, NDUFAF8, JPT1, TK1, ENO1, VPS72, DTYMK, SDF2L1, TUBB4B, FASN, RRM2, NES,
PHGDH, LOC112694756, CENPX, TUBA1B, FADS2, KRT75, TACC3, MCM3, SERPINH1, FEN1, MAGED1, UBL4A, PDZD2, TUBG1, THY1, CHAC1, EIF4EBP1, MTHFD2, GSTM4, HSPA1A, DHCR7, CRABP2, GPT2, PSMD2, POP7,
COTL1, ZWINT, TCF19, NDUFS6, POLR3K, FKBP4, CCNE1, GLS2, ACOT7, APLP1, TEDC2, RBM14-RBM4, ATOX1, POLR2E, MTCH1, TMSB4X, KRT81, UBE2C, PKM, PGK1, FSCN1, CCT7, OAZ1, SDC1, AP2S1,
SIVA1, MAP7D1, RRP36, DNAJA1, CDK2AP2, DNAJC9, GINS2, DEF8, AP1M2, CSE1L, UQCR10, TBCD, VCP, AP2M1, CYCS, MCM4, DNAJB1, RPN1, HSPB1, DDX3X, KRT10, MAB21L4, CCDC167, CALB2, STMN1,
CCDC137, HMGCS1, MELK, SAFB, ERG28, PGP, CDC6, NUDC, E2F1, HES6, MRPL30, SNRNP70, FDFT1, PSMD3, XRCC6, TOMM40, USP5, HAUS8, NOP56, PKMYT1, YWHAQ, RANGAP1, CCM2, PPIF, EIF5AL1,
TUBA3C, RAB7B, TMEM109, CCND3, MRPS7, ARHGEF39, CYB5B, TFRC, ITGAE, PHLDA2, TYMS, ELAVL1, EDARADD, DHCR24, KRTAP2-3, RNF187, HNRNPD, PFDN1, ATP5MC1, MLF2, PSMD1, MAPKAPK2, SNRNP25, TRIM16, TMED9,
MUSK, NACC1, LMNA, CALR, MRPL20, HRCT1, UBE2L3, MCM10, C11orf24, PSMG3, CAVIN1, EIF2S1, CDC45, NEDD8, FANCA, POLA2, MICOS10, MID1IP1, PSMC3, SMARCD1, EPHB3, PSMD8, HNRNPA2B1, RAD54L, RNPS1,
SH3D19, LMBR1, TIMM8B, SUMO2, RARRES2, SUV39H1, MCM7, SRSF2, HDGF, STIP1, CXCL14, DNMT1, S100A10, AK1, DNAJC5, NAA38, FOXM1, TOMM5, TPX2, CNN1, NUP188, MEA1, TMEM214, NDUFA9, MARCKSL1,
HRAS, TUBB, SLC1A5, PARP2, BRICD5, RAB8A, RFC2, LMNB2, ATP6V0C, KPNB1, RANBP1, FADD, MVK, LSM4, CNOT9, PRPF19, LRRC59, ZCCHC17, CDPF1, MRPL49, LSM10, DCTPP1, CKAP4, THOP1, SREBF1,
DAG1, EMC8, DNAJC8, AKIRIN1, WDR62, MRPS34, CCL26, RDH11, TIMP3, SAC3D1, LDHA, SMARCB1, PUF60, KCNJ3, WDR18, YWHAH, PGAM4, NCAPH2, TMEM14A, NUDT16L1, MRPL14, MTHFD1, EED, ARF3, SLC25A10,
CUEDC1, EI24, MAPRE1, PGF, CENPO, CDCA3, NCAPH, WDR82, DDB2, TXNL4A, MVD, LUC7L, MSMO1, ADRM1, PAF1, ITPKA, SAE1, NUP62, CPA4, PAQR4, UPP1, CSK, TSEN15, NAPRT, AURKA,
MCM5, BUD31, FGF21, LAYN, ANAPC7, DENR, PPP4C, SNRPB, CRELD2, UQCRQ, USB1, CLSPN, BRMS1L, GPATCH4, CDCA4, SPARC, ANXA1, PLCXD1, ASF1B, S100A2, TMEM37, P4HA2, INAFM2, DCXR, GTF3C5,
TANK, PSAT1, CENPW, CALM1, UQCC3, AP1B1, SLC7A5, NEFL, PCBP4, TRA2B, CDKN3, P4HB, RUVBL1, CA12, SV2A, MTFP1, TUBB6, JUND, DYNLL2, S100A4, TECR, DEGS1, CKAP2L, ANKRD52, TIMM44,
KIF2C, MRPS11, MRM2, NOL12, YWHAG, POTEF, USP39, FHOD1, SOAT2, FUS, NTMT1, ICMT, SRMS, SHMT2, BMS1, MPZL1, PSMB6, NPPB, PLK1, MYL6, DPP3, KDM1A, NINJ1, LSM7, RANBP3,
AP1G1, TRMU, SNRPC, PTCD1, POLD1, WFS1, HYOU1, CBX4, SNRPN, LRR1, MAP1B, AKR1B1, IMMP1L, PTGES3, ACIN1, BOLA3, MKI67, SPAG5, COL1A1, CENPF, NCKIPSD, FDXR, IRAK1, ATAD3B, HNRNPDL,
EIF3B, P3H4, CCDC134, C1orf122, NEURL1B, NUDT15, PMPCA, BAZ1B, PLCE1, FKBP9, PYCR1, TIMM23, HSP90AA1, UBE2J2, PSMC4, MPRIP, HSPA1B, GUK1, TXNDC5, MAPK1IP1L, TMEM184B, MOB3B, TAF13, ANKRD11, WDR5,
BCAT1, CAPN2, PRPF8, PSMD7, SRSF9, CYB5A, EEF1A2, MBOAT7, UBE2F, SAR1A, U2AF2, S100A3, TAF6, RNASE7, CDCA5, PBK, YKT6, CDKN2C, MKNK2, SCARA3, TRAIP, NDUFB2, IMPDH1, HDGFL2, ARPC1B,
LPCAT4, MED16, DPYSL2, CLU, MROH6, CDCA2, HIRIP3, TENT5B, POLR2D, CRYAB, MYDGF, SLC39A3, ANAPC15, PPP6R1, SSRP1, TMSB15B, TP53I11, SPATA33, TNRC18, CAPZA1, PACSIN3, FAM107B, HMGB2, DHX30, MRPL12,
LAMA5, CNN3, DAXX, TMEM9, SEPHS1, SDHAF2, GLRX5, POLR2L, APEX2, FTSJ3, POC1A, CCDC85C, IGFBP5, MPP2, MFSD2A, LRIG1, PSMA4, GNB1, MED10, CCND1, RAD51C, TTF2, KRT80, COX8A, NHP2,
NCLN, PLK2, EHD4, SRSF10, ATAD3A, WNT11, SNRPG, EMC10, ANXA6, PTCD3, HSPA5, GLIPR2, MCM6, TAF11, TIMM17A, TTC7A, HMOX2, EXTL3, SRRT, TIMM22, KIF4A, CDKN2D, HIGD1A, CLDN4, GET4,
ARPC5L, SLC35A4, PTGES2, PCYT2, RBM10, INPP5J, DNAJC11, HNRNPC, ERVK3-1, IGFBP6, SMC4, YWHAE, SNRPA1, HYAL2, SPC24, CD70, MINDY4, KRT14, SKA1, MYO10, RFC5, LPIN1, PFDN2, NRGN, MSRB1,
CCT5, HSPBP1, SPACA6, ROMO1, MICALL2, ABCF3, MCRS1, GMPPB, PSMC5, HCFC1, SGTA, TMEM106C, SLC12A7, PTBP1, SRSF3, TOMM34, GRWD1, SLC25A21, ACTR1A, CDCA8, UBE2V2, TUSC2, RECQL4, GLO1, RPS6KA1,
ECHS1, XPO6, SOCS1, TIMELESS, NUP93, RBM8A, HACD3, IDH3B, SZRD1, SMIM12, RIPOR2, CSRP2, PRPF31, RHOT2, ABHD12, NUDT1, HMBS, RRP1B, POLR2C, NME1, PRPF4, MRPL41, ACO2, TWF2, PHKG2,
SLC6A9, ERH, PPM1G, PGAM5, SMARCA4, ARL3, MAGEA3, STK25, S100A11, PPP1CA, ARPC2, DBNL, UQCRC1, YBX1, PARP1, MED6, ITGA7, PPME1, PLEKHG3, SUPT16H, POLD2, RAP2B, MICALL1, NUBP2, IER3IP1,
MRPS10, ASB6, CBX2, CEP55, PRDX2, DPYSL3, AP1M1, RFWD3, PPY, HAPLN1, DDX56, HMGN3, BMP4, CS, SEC61A1, RFK, POLR1A, NME4, ITGA5, PDE4A, GOT2, SKA2, UQCC2, METAP1, ZNF749,
TEDC1, LRRC20, UTP11, SLC25A1, UHRF1, RTF2, SAP30BP, CIAPIN1, SAMD1, STRA6, SLC26A6, ANP32E, GINS4, PTPN1, TPM3, PSMD13, PSMB5, LAPTM4B, MANF, MRFAP1, POLR2J, PSME3, SEPTIN11, ANAPC11, CANT1,
SFXN5, GATC, PRMT2IP, ARID5A, CCNJL, ATPAF2, EXO5, RAB34, COQ9, IDH1, DDX41, SF3B5, NSFL1C, URB2, DPEP3, SPATA2, PLOD1, ARPC1A, MED27, GTF2A2, PTMA, DLGAP5, CHAF1A, RNASE3, GPRIN1,
EIF6, STARD4, TRIP13, EBNA1BP2, SLC7A11, QPRT, NLRP2B, KCTD14, TNIP2, PSMC3IP, GPR162, MMACHC, EIF4A3, POLR2F, CDC42, PDXK, SHCBP1, ORC6, C19orf25, TMPO, NDUFS5, DYNLL1, EWSR1, SPPL2A, SEM1,
DPH3, CDK5RAP1, GRB2, GJD3, TICRR, ATP5PF, COA3, CBFB, ATG4B, RAB26, ARG2, KIFC1, MCUR1, CALM3, CDC123, CEBPG, SRP14, ADIPOR2, POMP, SGCB, RALY, BOP1, SH3BGRL3, SH3BP4, AARD,
PREB, INPP5A, EIF4G2, DDX18, SLC2A6, PHF19, NPPC, TIMM13, TARBP2, FOXO6, MYCBP, PSPH, ARFIP2, NAP1L4, RNF126, CDC42EP4, FKBP1A, NACC2, RPAP1, CKLF, TSPAN17, PPP2R1A, UBAC1, FAM168B, SRFBP1,
GAPDH, MTLN, TMEM268, RAD9A, ROGDI, TIMCC, CNDP2, RAB5IF, BCL2L12, FASTKD4, PDIA6, RBM6, NELFB, ORAI1, PHLDA1, DOLPP1, ZNHIT1, EEFSEC, SCAF1, SHB, USP7, ILF3, NSD2, GSN, HSD17B10,
MRPL23, SPINDOC, DDX19A, BRI3BP, GEMIN7, CKS1B, EFHD2, RAB5C, PPIL1, RRP7A, AMPH, UBL5, NOC2L, ASRGL1, MPHOSPH6, SAFB2, PHF13, PALM3, PRC1, KIF18B, PRELID1, FANCD2, IRS1, SURF4, ASCC3,
CALU, HR, AHSA1, TOR1B, FAM20C, CDK2, PCNA, PDRG1, LZTS1, SLC1A4, VDAC3, ZMPSTE24, BCAT2, PFN1, ALDH3A2, LIMD1, ENTPD6, PSMD14, OLFML3, RAB1B, UBE2N, EIF5, SRSF4, MCM8, LRPAP1,
PITHD1, EZHIP, C6orf136, OGDH, CENPV, TUBB4A, ALPP, HSH2D, VPS54, CLUH, CNOT11, CNPY4, PARK7, FAM91A1, NREP, ATG101, CSRP1, KLHL25, PUS1, CDC20, FKBP1B, ERAL1, SNRNP48, ELAC2, RTCB,
STK40, HEXIM1, FKBP5, CKB, AAGAB, C1QTNF2, SPATC1L, EIF4E2, LBHD1, DBI, SF3B4, ABCD3, TCOF1, SNRNP40, PIDD1, ARHGAP17, CTPS1, HSPE1, C1QTNF12, ZCCHC24, PDPN, LINC02762, PEF1, C11orf96, CDC25A,
GMNN, HDAC3, TMEM51, RBP1, SLBP, PLEKHJ1, LETM1, ESCO2, TUBB2A, NOMO2, ELOVL6, HSPA4, ATRIP, VOPP1, DCUN1D5, DUS2, NOLC1, MAPRE2, GNAI3, RNF216, SCO1, CPSF4, ARPC4-TTLL3, COLGALT1, SERTAD3,
NCS1, LLPH, TGFBI, CSTF2, AP5B1, JMJD6, TOR1A, ATPAF1, NCAPD3, COPS6, CACYBP, SH3BP5, AKAP8, FTSJ1, ARRB1, PPP2R1B, MTHFD2L, DHX9, PCDHGA1, IMMT, CLIC3, MED24, TOP2A, SLC7A8, BLM,
DHRS11, ALDH1B1, PITPNM1, RNF145, PAFAH1B2, GID8, GPS1, GNAI2, NTHL1, CKS2, EHD1, TUBA4A, TMEM97, PSMD11, WNT9A, NR2F6, RAP1B, UNC13D, FBXL18, RBM3, MESD, TACO1, PRADC1, SLC25A19, MAGEA1,
CALM2, DPF1, LDLRAP1, NT5DC2, CHD1L, RELT, EFTUD2, ADGRG1, AIFM1, CCDC3, DGCR8, CAPNS1, S1PR3, TBC1D31, YRDC, UBE2K, ORMDL3, PTS, COX19, CBX1, RAB1A, ZNF511, POLDIP2, ADD1, SHMT1,
SAMD11, LIME1, MLEC, MOB1A, TRAPPC1, WDR77, ILDR2, VDAC1, HNRNPH1, ADAMTS15, ADI1, LAMTOR4, TUBB2B, PITX2, ARF6, MASTL, RNASE12, DTX2, TP73, VWA5B2, ILF2, TMEM201, XPO1, AP2A1, KIF22,
SRP68, COMMD4, GEMIN4, GTPBP3, CXXC5, SLC4A2, VKORC1L1, SSNA1, SNX11, TARDBP, ABCF1, PMF1-BGLAP, SRSF1, IDI1, PITPNA, TMPRSS3, EIF2S2, TTC1, NDUFB10, BCAR1, SPANXB1, RNF34, PHPT1, TRIM6-TRIM34, ARHGEF12,
AHCYL1, TMEM158, AAK1, ALKBH5, RAN, AURKB, WDR46, NKD1, CIB1, STARD7, ZNF35, EGLN2, PACSIN2, CHST6

Gene set: BB-79-AG41_1uM
Dose=1uM, Nvp-bbd130, Phosphatidylinositol 3-Kinase (PI3K) Inhibitors targeting AKT1, AKT2, PIK3CA, PIK3CD, AKT3, PIK3CB (Novartis, 11751126)
Link: https://pubchem.ncbi.nlm.nih.gov/compound/11751126
